Organism: Homo sapiens
Source: Enrichr library LINCS L1000 Chem Pert
Set type: genes differentially expressed after treatment with a drug or compound
Resource: https://clue.io/

Up-regulated or higher (151):
SHTN1, COPS7A, FCGBP, PTP4A3, MVP, SFTPB, SELENBP1, FXYD3, PYGL, MAOB, CRELD2, SCNN1A, DARS1, ISG20, BBS1, IFITM1, ETFB, MXI1, DPYSL3, PTN, COL1A1, WDR45, CD55, IFI16, ORAI3,
MMP11, NIPSNAP1, COL21A1, GM2A, LIMK2, HSD17B4, YPEL5, PLEKHB1, BEX1, KDELR3, PIR, GABARAP, PDGFRL, NUPR1, TPP1, CYBA, EGFL6, OSR2, PRAF2, MTUS1, TSPAN31, SRPX, SYT17, PGGHG, GSTP1,
PEG3, IRF9, BTG2, PSMB8, IDH1, TNS1, ERG28, SEMA3B, MYH11, RHOV, SULT1A2, CNN1, SVIL, SULT1A1, ADD3, ISLR, C1RL, SERPINB9, OLFML3, HCFC1R1, ERBB3, SCCPDH, DHCR24, GPX2, GREB1,
BEX4, TENT5A, HMG20B, GAS1, CSRP1, VAT1, CKB, CFB, DDX17, CTSA, NAV2, DECR1, GUSBP3, TXNIP, FAXDC2, ISG15, SPATA20, TST, IGSF1, FADS1, MAGED1, DHRS1, CAPN3, SERF2, TRIM22,
SELENOP, MAN2A1, APOD, WIPI1, ALOX5AP, MINDY1, F13A1, ERBB2, MDM2, SPTSSA, TCTA, OSBPL9, EYA2, ATP2B4, SLC35E3, ZCCHC24, COL4A5, HLA-DMA, MXRA5, THBS2, DCN, RETREG1, HMGCR, C14orf132, SLC67A1,
LGALS3BP, PBXIP1, MEIS1, ETS2, TMED10, IGFBP2, GAB2, WDR13, DNAJB2, NPC2, FOXO1, ALDH6A1, WFDC2, ANXA4, CD99, TMT1A, QPRT, TAPBPL, SSPN, CYFIP2, DUSP22, COL14A1, HSPA2, UBA7, PIK3R1,
FGG

Down-regulated or lower (168):
CSE1L, CDK1, NETO2, UBE2C, PAICS, PHLDA2, FEN1, GALNT14, CTNNAL1, NR1H2, MAD2L1, FOXD1, COL4A1, TPM1, SMURF2, LAPTM4B, COL4A2, TOP2A, TCERG1, BIRC5, MCM7, MAFF, ANXA3, HSPH1, YKT6,
PLK1, EPHA3, TMPO, TRIP13, CEP55, IFRD2, CXCL1, FABP4, MYBL2, IER3, HPRT1, DKK1, FGF2, TTK, H2BC8, MICAL2, ADM, HBEGF, IGFBP7, POLR1G, CD24, RACGAP1, PLAUR, PNP, EFEMP1,
DTL, NTS, AMIGO2, TACC1, IGKC, RRM2, IGFBP3, HMGB2, MT1H, EZH2, PRC1, HDGFL3, SRGN, TCTN1, H2AZ1, CHEK1, ZMYM2, STMN1, MGLL, ECT2, MYBL1, NFIB, CDC25A, SYNCRIP, TM4SF1,
FABP5, EPHA2, HMGA2, SEMA3C, UAP1, GABRE, HJURP, SLC20A1, GINS2, ASPM, IGHM, POLE2, RAN, SDC2, MCM6, CCNF, UGCG, TNFRSF21, TGFBR2, TCP1, SPARCL1, NCAPG, SNRPA1, LPL, TAL1,
PEA15, DSP, MT1X, CKS1B, CCNA2, HSP90AA1, ELK3, TNFRSF11B, UBE2S, PI3, KRT6B, PLK2, GGH, FKBP11, CENPU, PBK, STMN2, CDC20, KIF20A, G0S2, SMC4, PLBD1, PCK1, IGL, DLGAP5,
CA2, WDR7, MOK, SNRPB, TMEM204, HOXA5, TPX2, EREG, UPP1, GATA3, GTSE1, MT2A, TUBB4B, PCLAF, KIF14, FSCN1, ZWINT, MCM4, SLC29A1, MELK, BAG3, CCND1, CDC6, COTL1, H4C3,
TYMS, DEK, KRT7, CD36, KPNA2, MCM10, STX1A, LTF, PHLDA1, HSPA8, KIF18B, LYPD3, ALDH1A3, SLC35F2, FCN1, FOSL1, CDKN3, CSF2RB

Set: LJP007 A375 24H-dasatinib-10
